# BRD-K89362730

Organism: Homo sapiens
Source: Harmonizome dataset LINCS L1000 CMAP Chemical Perturbation Consensus Signatures
Set type: small molecule perturbation
Association: gene-small molecule associations by differential expression of gene following small molecule perturbation
Measurement: gene expression by L1000 assay

Increased expression (179):
CBX3, TOP2A, KIFBP, KLF3-AS1, CCNB2, NHLRC2, ARPC1B, DPY19L4, CAMKK2, CCNF, HOXA10, VDAC3, NELFB, SNX4, WRAP73, ZMYM1, ZWINT, HMGN4, TMEM106B, ZFYVE16, TOP3A, ZNF768, APEX2, RACGAP1, POLR2H,
TRAPPC3, GNG10, PRPS2, NUP54, TIA1, PSRC1, NPAT, NSL1, SEPTIN7, THYN1, NUCKS1, PPIE, SOCS5, EXOSC9, INTS5, STAG2, H1-10, ADO, GCA, TPM1, HMGXB4, CTCF, H2BC21, ZBED5, LCMT2,
AKAP10, SLC15A1, DCUN1D1, NAP1L4, RFC4, VSIG10, POU3F4, HSD11B1, DDX50, TOR3A, ECT2, PLLP, PPP2R5C, CCDC85B, MTMR1, ATMIN, KIFC1, HPF1, ULK2, IFT54, TMEM106C, FEN1, NUP42, TMEM11, MYBL1,
KLF5, AURKA, DUT, KATNBL1, CXCL6, LRCH3, FAM111A, IL7, HMGB2, WSB1, ABHD10, PHTF2, MRM2, APPL1, GPSM2, ASTE1, DEPDC1, TCEAL1, UBA7, FRG1, MAP3K7, KLC1, POLD2, IMPA1, SCAND1,
MBNL1, STXBP3, KAZN, SKP2, GALNT1, SPAG16, ZNF248, TOPBP1, TRMT5, KLHL22, TXNRD3, MRPL20, DENR, C2CD5, LEPR, DEK, ZBTB14, HSD17B11, TMEM9B, LBR, HNF4A, SEMA4C, IRF2, ZNF148, FGF7,
UGCG, SLC25A11, GRB7, CLDN5, EPN2, MCMBP, ACKR3, BARD1, UTP14A, TM4SF20, H2BC12, ERLIN1, TRAPPC4, PNMA1, SOAT2, RCOR3, ARB2A, ELF2, MSL1, TMBIM4, STMN1, NPY5R, KLHL36, APOA4, KLHL27,
ERBB2, CCNB1, H2AX, SRSF5, GREM2, SLC25A16, LYRM1, VAMP4, H2BC11, CHST12, KLRF1, NCR1, PIMREG, SYCP2, TASP1, CSTF2T, TEX30, MAGEF1, RMI1, ZCCHC24, RDH14, ZNF451, CPPED1, RFK, SNRNP35,
RRM1, GNPTAB, IFNAR2, TMEM223

Decreased expression (165):
HSPA6, BAG3, IQGAP1, HSPA4, HSPH1, HSPA5, HSPB1, CANX, CD27, DNAJA1, KRT75, CD5, IARS1, HYOU1, ABTB2, MRPL18, ACLY, SCD, UBE2H, KRT76, ZFAND5, DNAJB1, PCNT, KLHL21, RACK1,
DNAJB9, TSC22D3, HERPUD1, MLLT11, ADGRG1, CDK2AP2, ZNF215, COPG1, ARHGAP32, KCNA3, HSP90B1, HSPA9, PDIA6, GRB10, RSRC2, CNTNAP1, DNAJA4, TAS2R7, CBL, DNAJB4, GIT2, TCP1, AHSA1, XBP1, GLUD2,
CAPN6, AFF1, MAPRE2, LRRC59, CHORDC1, PPP1R15A, DDIT4, SEMA4A, SERPINB8, ATXN2L, SLC7A1, SRP14, ZNF557, P4HB, NEFM, ISG20, CACYBP, PHAF1, NFE2L1, S100A10, STT3A, HLA-E, QDPR, HSPE1, CD37,
RNF10, PKD1P1, NPIPA1, DNAJB6, ATP2A2, OR12D2, RBM39, ALDH2, FLT1, STAT2, PDIA4, CDKN1A, P4HA2, NQO2, POLR3E, CD74, DOCK2, THRAP3, EIF5, HUWE1, TAF4B, MBOAT7, NOP53, CHRNB1, MKNK2,
NOD2, WNK1, WIZ, LDLR, GPR50, CDC42SE1, RGS5, SARDH, FNDC3B, GRPEL1, SEL1L3, NFYA, DRD3, PTGES3, SLC3A2, CHP1, SLC17A3, PER1, ZNF473, JAKMIP2, ATF4, HLA-DQA1, YBX3, VPS53, ADPRH,
ABHD4, ATF3, SIX6, HLA-C, JOSD1, CBX4, NINJ1, HLA-B, FASN, SOD1, SEC31A, CCT2, AFF4, PRDX1, CARS1, SLC15A3, MPZ, SMU1, RHBDF2, MTA2, RAC2, GEM, EIF5A, RAB3GAP2, NCBP1,
STC2, MLEC, PRNP, PCSK2, GPSM3, SLC7A5, TET3, CYB561, ACSBG1, C22orf46P, NACA, ZFP36, AGO2, MYH6, TACR3
